SA-1462246
Homo sapiens, Enrichr library LINCS L1000 Chem Pert Consensus Sigs

Set type: genes differentially expressed after treatment with a drug or compound
Resource: https://maayanlab.cloud/sigcom-lincs/#/Download

Up-regulated or higher (247):
ABCC4, ACOX3, ACSL1, ADCY9, ADH1A, AFM, ALB, ALCAM, ALOX15B, ALOX5, ANGPTL3, ANO1, ANOS1, APOBEC3G, APOC1, APOH, ARNT2, ATP6V1D, AUTS2, AZGP1, BACH2, BHMT, BLNK, BTG3, C1QB,
C4BPA, C5, C8B, C9, CA2, CAST, CAV1, CCL4, CCNF, CD19, CD38, CD40, CD52, CD69, CEACAM1, CEBPZ, CEP70, CFHR2, CHI3L1, CHIT1, CHST15, CIB1, CITED2, CKAP4, COBL,
COL4A3, COTL1, CP, CPB2, CREB3L2, CRISP3, CRP, CRYBG1, CSRP1, CSRP2, CTNND1, CTSL, CTSZ, CXCL10, CXCL9, CYFIP2, CYP2C8, CYP2E1, DBI, DCHS1, DCSTAMP, DCXR, DDX3Y, DEPDC1, DHRS1,
DHRS3, DHTKD1, DNAJA3, DPYS, DRAM1, DUSP5, DYNLT1, EHD4, EIF1AY, ELF5, EZR, F9, FABP5, FBP1, FGA, FGB, FGFR3, FGG, FLT1, FMO3, FOXF1, GABBR1, GABRE, GABRP, GALNT7,
GBP1, GC, GM2A, GNG7, GNPTAB, GOLM1, GRAMD1C, GREM1, GSPT1, GSTA1, GTPBP1, GUCY1A1, GUSB, HAUS3, HHEX, HK2, HMG20B, HMGCS2, HP, HPGD, HPX, HSD17B4, HSD17B6, HSPA4L, ICAM1,
ID1, IDO1, IFI30, IFT81, IGSF3, IL1RN, IQGAP2, ISL1, JCHAIN, JMJD6, KANK2, KAT2B, KCNN3, KDM5D, KIF18B, KIF20A, KIF4A, KLK11, KMO, KRT13, KRT15, LAMP3, LECT2, LRBA, LTF,
MACF1, MAGEA12, MAGEA3, MAGEA6, MALL, MAMLD1, MAN2A1, MDK, MEIS2, MFSD12, MICALL1, MMP12, MN1, MPZL2, MTCL1, MUC1, MYBL1, MYOF, MZB1, NEK2, NES, NKX3-1, NR2F1, NT5DC2, NUDT4,
NUSAP1, ORM1, P3H2, PAX5, PBX3, PDE4B, PDS5A, PITX1, PLA2G15, PLG, POU2AF1, PPP1R3C, PRC1, PRPF4, PXDN, RAPGEF2, RBM38, REEP1, RGCC, RGS1, RMDN3, ROGDI, RPS6KA1, RRP1B, SCGB1A1,
SCGB2A2, SEC14L1, SERPINB9, SERPINC1, SFRP1, SFTPA2, SFTPB, SFTPD, SGK1, SHANK2, SLC2A5, SLC35A3, SMARCA5, SOX11, SPAG6, SPP2, SPRR3, SRD5A1, ST6GAL1, STOM, SYNM, TARP, TBC1D9, TBXA2R, TCF7L1,
TCIM, TDO2, TFR2, TGM2, TMEM131L, TMPRSS2, TMSB15A, TNC, TNIK, TOP2A, TRPM4, TTC3, TUBG1, UAP1, UBE3B, UCP2, UNC13B, UPB1, VCL, VPREB3, VWF, YKT6

Down-regulated or lower (244):
ABCA8, CYBB, AZI2, CSGALNACT2, SEMA4C, TMBIM1, RNASET2, CTNNA2, PLCB1, RNASE1, TXNDC9, EPCAM, COL6A3, ACP6, APPL2, ATP2B1, GTPBP8, BIRC2, PIGC, DEK, SFRP4, ISLR, SPINK4, CDC42EP4, FILIP1L,
ZNF264, REG1B, CHL1, DKK1, CFD, CALML5, LGALS8, TGFBR3, HSPA12A, MCL1, COL18A1, MEOX2, LUM, COMP, PDZK1IP1, FGL2, C1QTNF3, NPIPB3, CRIP1, CREB5, ATIC, SOX9, IFI27, ITM2A, ICA1,
RAB32, HSPA6, LEFTY1, PCSK2, THBS2, CHGB, CXCL8, TNFAIP6, TOB2, IL6, ZNF652, CEMIP, SLC38A2, CTSG, F13A1, ARHGEF40, IDS, PSAT1, MUC2, IGFBP6, TBCB, DSTN, CLCA1, UNC50, BEX1,
DNAJC12, ASPN, MMP7, TMEM230, PPFIBP1, NAP1L3, CLEC3B, GPA33, ADAP1, LYRM4, EVI2A, SELENOP, DDIT4, SCG2, IL32, JAG1, TIMM22, ADAMTS1, MPO, PLA2G2A, S100P, CASP2, PDGFD, PID1, STXBP3,
STMN2, NCAM1, STAR, POLR1D, KRT19, SLC25A38, LPAR1, EGR3, ZNF140, NR1D2, PLSCR4, NRN1, ZIC1, VAMP2, LGR5, SDCBP, SNAI2, PRNP, TGFBI, EEF1A2, NMNAT2, SCG5, ANK2, TSPAN8, PPA1,
LAMA2, UFM1, THBS1, SPART, IER5, SLC7A11, MX2, MMD, IFI6, SMC1A, THBD, CRYAB, MXRA8, DNAJB4, MMP2, SST, BTG1, G3BP1, CIDEC, CXCL12, QPCT, PYCARD, LMCD1, ARL6IP5, LEPROT,
CLEC2B, PSAP, DHDDS, FOSL2, VIL1, TMEM14B, ENPP1, RAMP1, PFDN4, SLC39A14, KRT20, UBE2E3, LCN2, GMDS, CASP4, CLTB, DDRGK1, CLU, AKR1C1, SLC30A1, THBS4, TXNIP, ASNS, SLC7A1, IL6R,
MMP3, NEFM, DNAJB1, GRIA2, MBP, OBSL1, AKR1C3, TMX4, COL14A1, E2F3, AZU1, CXCL14, MKNK1, PEG3, DCLK1, ZFP36L2, IL1A, GMFB, CCN3, PDGFRL, MFAP5, MUC13, FLG, NAMPT, GULP1,
FYB1, KIF1A, TAX1BP3, PCSK1, ESR1, GASK1B, BECN1, TNXB, GAS6, DACH1, AKR1C2, RNF167, CAMK2B, FASTKD5, NRCAM, CHAC1, RESF1, TNFRSF11B, ECM2, MSX1, REG1A, PAX8, PELI2, EMX2, ME1,
NPY1R, ERGIC3, PNRC1, TLR4, MBOAT7, TSC22D3, CST3, CEBPG, C3AR1, PARP2, F3, RIN2, IL1R2, DCN, ZNF12, MAFB, POLR2I, PTX3, RPA3
